Organism: Mus musculus
Source: Enrichr library SysMyo Muscle Gene Sets
Set type: genes differentially expressed in disease samples or models against controls
Resource: http://sys-myo.rhcloud.com/

Down-regulated or lower (231):
2310022B05Rik 2410006H16Rik 6720427I07Rik Abhd4 Abracl Acadl Acadvl Acta2 Akap12 Akr1a1 Aldh18a1 Aldh1b1 Aldh9a1 Alg14 Anapc2 Ankrd13a Anxa2 Arglu1 Armcx2 Atp5f1d Atp5mc3 Atp6v1e1 BC034090 Becn1 Bend3
Bex1 Bms1 Brd9 Cav1 Cavin2 Ccar1 Cd34 Cdc20 Cdc42ep1 Cdipt Chd3 Chrac1 Cic Ckap4 Cks1b Clk1 Clns1a Cmc4 Cnep1r1 Cnot6 Col14a1 Col1a1 Col1a2 Col3a1 Col4a1
Col5a2 Col6a2 Col6a3 Cops5 Cox5a Cox6a1 Cox6b1 Cox6c Cox7a2 Csrp2 Ctdsp2 Ctps1 Cyc1 Dbi Dctn2 Ddb1 Ddc Ddx17 Ddx39b Dnaja1 Dnmt3a Dnpep Dpysl3 Dstn Dvl1
Ebp Efhd2 Ehmt1 Eid1 Elof1 Elovl5 Eno3 Eva1b Ezr Fkbp1a Fkbp9 Fstl1 Fuom Fus Gas5 Gja1 Gm9794 Gnai2 Gng11 Gprasp1 Grn Gtf2a2 H19 Hacd1 Hmcn1
Hnrnpab Hopx Hunk Hycc1 Icam2 Igfbp7 Impa1 Iqgap1 Irx3 Itm2c Kcne1 Kdelr2 Kdr Lamc1 Lclat1 Loxl2 Lxn Maged2 Marcks Marcksl1 Mat2b Mdh1 Mest Mettl9 Mfap5
Micos10 Mkrn1 Mmp2 Mtss1 Myl12b Myl3 Mylk3 Nckap1 Ndn Ndufb11 Ndufb6 Nfkbia Nrep Numb P4hb Papss1 Pcolce Pde2a Pdhb Pdlim1 Phldb2 Picalm Pigq Postn Ppic
Ppp2r1a Prelid3b Prkaca Prkar1a Prrg3 Psmb6 Psmd14 Ptpn12 Pum2 Pxdn Ramp2 Rap2a Rbm7 Reep5 Rhno1 Rnf145 Rnf207 Rpa1 Rpl15 Rpl26 Rragd Rrm2 S100a16 Selenow Septin7
Serp1 Serpinh1 Sfrp2 Sh3bgr Slc25a4 Slc38a2 Slc47a1 Slc4a7 Smdt1 Smpx Smyd2 Snai2 Snrnp200 Sparc Sptbn1 Sptssa Srl Stx2 Sub1 Tab3 Tbca Tceal9 Tcf4 Tek Thbs2
Tmed2 Tmem128 Tmem164 Tmem165 Tmem176b Tmem208 Tmem234 Tmem245 Tmem71 Tnc Tnni1 Togaram1 Tor1aip2 Trim28 Trim34a Triobp Trp53bp1 Tsc22d1 Tspan6 Ttc28 Ttyh3 Tubb5 Vim Vps26c Wdr6
Xpnpep1 Ywhab Ywhae Ywhaz Zfc3h1 Zfp46

Gene list: MGS1262 Murine heart age10wk v age1wk GSE61086
Study: GSE61086
